# BRD-K42693031_Glimepiride_HA1E_24.0_h_10.0_um

Organism: Homo sapiens
Source: Harmonizome dataset LINCS L1000 CMAP Signatures of Differentially Expressed Genes for Small Molecules
Set type: small molecule perturbation
Association: gene-small molecule associations by differential expression of gene following small molecule perturbation
Measurement: gene expression by L1000 assay

Increased expression (136):
1060P11.3, A2M, ACAT2, ACP3, AMIGO2, ARHGDIB, ARMCX1, ARNT2, BAX, BEX4, BHLHE41, C3, CA1, CA2, CASP1, CASP10, CD200, CD38, CD40, CD52, CD74, CDH3, CDK14, CEACAM7, CFB,
CHI3L1, CLCA4, COG7, CPE, CRABP1, CXCL10, CXCL11, CYP4B1, DENND1B, DIPK1A, DNAJA3, DNMT3A, DTX4, EDNRA, EXT1, FAM13A, FCGBP, FGFR2, FHOD3, GABRP, GBP1, GJA1, GNA15, GRB7, GSDMB,
H2AC6, H2BC5, HIRA, HLA-DOB, HLA-DQA1, HLA-DQB1, IFI44L, IFNAR1, IFNGR1, IGFBP2, IGFBP5, IGL, IGLL3P, IL1RN, INAVA, IPO13, IRAG2, IRF8, JAG1, KCNJ2, KMO, KRT13, KRT19, KRT4, KRT81,
LIMCH1, LPAR6, LYN, MMP13, MMP9, MPZL2, MS4A1, MSMB, NELL2, NLRP2, NR1H2, NT5E, NVL, ORC1, P3H2, PARM1, PBX3, PEG10, PIK3CA, PLA2G4A, PLEKHM1, PMM2, PNMA8A, POU2AF1, PRKAR2B,
PRUNE2, PTN, PYCARD, RASGRP3, RFTN1, RGCC, RNASE6, RTN1, S100A8, S100A9, SCGB1D2, SCGB2A1, SDC1, SELENBP1, SERPINB9, SLC6A8, SPON2, SSPN, STAP1, STEAP3, STS, TENT4A, TFRC, TMEM35A, TNFSF4,
TRD, TRIB3, TRIM22, UBE2J1, VAMP1, VEGFA, VSNL1, VTCN1, XIST, ZFPM2, ZNF395

Decreased expression (58):
- SPRR2B (small proline rich protein 2B)
- CLU (clusterin)
- ST6GALNAC2 (ST6 N-acetylgalactosaminide alpha-2,6-sialyltransferase 2)
- GSTA4 (glutathione S-transferase alpha 4)
- DYNLRB1 (dynein light chain roadblock-type 1)
- COL9A3 (collagen type IX alpha 3 chain)
- CXCL14 (C-X-C motif chemokine ligand 14)
- ATP6V0E1 (ATPase H+ transporting V0 subunit e1)
- STOM (stomatin)
- GPC3 (glypican 3)
- FBLN5 (fibulin 5)
- FOLR1 (folate receptor alpha)
- RGS2 (regulator of G protein signaling 2)
- CXCL8 (C-X-C motif chemokine ligand 8)
- SH3BP4 (SH3 domain binding protein 4)
- SACS (sacsin molecular chaperone)
- PLEC (plectin)
- GMDS (GDP-mannose 4,6-dehydratase)
- LYRM1 (LYR motif containing 1)
- NFIB (nuclear factor I B)
- SLC27A2 (solute carrier family 27 member 2)
- UBE2S (ubiquitin conjugating enzyme E2 S)
- VPS28 (VPS28 subunit of ESCRT-I)
- STXBP2 (syntaxin binding protein 2)
- GSTM3 (glutathione S-transferase mu 3)
- IL6ST (interleukin 6 cytokine family signal transducer)
- TAC1 (tachykinin precursor 1)
- CHPT1 (choline phosphotransferase 1)
- TGFBR2 (transforming growth factor beta receptor 2)
- RPS11 (ribosomal protein S11)
- ACSL1 (acyl-CoA synthetase long chain family member 1)
- TSPAN8 (tetraspanin 8)
- ANXA5 (annexin A5)
- NPR3 (natriuretic peptide receptor 3)
- LAGE3 (L antigen family member 3)
- S100A11 (S100 calcium binding protein A11)
- RPL37A (ribosomal protein L37a)
- TM4SF1 (transmembrane 4 L six family member 1)
- GRB14 (growth factor receptor bound protein 14)
- AMFR (autocrine motility factor receptor)
- DKK1 (dickkopf Wnt signaling pathway inhibitor 1)
- ARPP19 (cAMP regulated phosphoprotein 19)
- CDH2 (cadherin 2)
- PITRM1 (pitrilysin metallopeptidase 1)
- HOXC10 (homeobox C10)
- HOMER1 (homer scaffold protein 1)
- JPT1 (Jupiter microtubule associated homolog 1)
- RCAN1 (regulator of calcineurin 1)
- CCL18 (C-C motif chemokine ligand 18)
- TESC (tescalcin)
- ECI2 (enoyl-CoA delta isomerase 2)
- CDKN1C (cyclin dependent kinase inhibitor 1C)
- RAD51C (RAD51 paralog C)
- CRISPLD2 (cysteine rich secretory protein LCCL domain containing 2)
- TOB1 (transducer of ERBB2, 1)
- DEFB1 (defensin beta 1)
- HOXC6 (homeobox C6)
- PENK (proenkephalin)
